Organism: Homo sapiens
Source: Harmonizome dataset Carcinogenome Chemical Perturbation Carcinogenicity Signatures
Set type: small molecule perturbation
Association: gene-small molecule perturbation associations by differential expression of gene following small molecule perturbation
Measurement: gene expression by L1000 assay

Increased expression (26):
PPARG NUDT9 CHMP6 JADE2 CIAO3 SFTPB P4HTM ST3GAL5 ADRB2 NR3C1 CYCS LPAR2 HPRT1 MLLT11 SKIC8 KDM5A KLHL9 GARRE1 MEST RRS1 NOSIP DYRK3 ZBTB18 PKN1 NDUFC2
CARMIL1

Decreased expression (13):
- ZNF586 (zinc finger protein 586)
- KDM3A (lysine demethylase 3A)
- COG7 (component of oligomeric golgi complex 7)
- CCNB2 (cyclin B2)
- LDHD (lactate dehydrogenase D)
- TLR4 (toll like receptor 4)
- SUPV3L1 (Suv3 like RNA helicase)
- CD320 (CD320 molecule)
- RPS4Y1 (ribosomal protein S4 Y-linked 1)
- ZNF134 (zinc finger protein 134)
- HERPUD1 (homocysteine inducible ER protein with ubiquitin like domain 1)
- FOXJ3 (forkhead box J3)
- RCOR3 (REST corepressor 3)

Set: CRCGN014_HEPG2_3H:N07
n-nitrosopyrrolidine 41.6 um perturbation at 3 h in HEPG2 (Carcinogenome)
